CRCGN015_MCF10A_48H:I09
Homo sapiens, Harmonizome dataset Carcinogenome Chemical Perturbation Carcinogenicity Signatures

phenformin 11.16 um perturbation at 48 h in MCF10A (Carcinogenome)

Set type: small molecule perturbation
Association: gene-small molecule perturbation associations by differential expression of gene following small molecule perturbation
Measurement: gene expression by L1000 assay

Increased expression (5):
- DNAJB2 (DnaJ heat shock protein family (Hsp40) member B2)
- ADO (2-aminoethanethiol dioxygenase)
- MAP2K5 (mitogen-activated protein kinase kinase 5)
- NR3C1 (nuclear receptor subfamily 3 group C member 1)
- IGHMBP2 (immunoglobulin mu DNA binding protein 2)

Decreased expression (9):
- PLK2 (polo like kinase 2)
- COG2 (component of oligomeric golgi complex 2)
- SNX7 (sorting nexin 7)
- HEATR1 (HEAT repeat containing 1)
- PSMD10 (proteasome 26S subunit, non-ATPase 10)
- MT2A (metallothionein 2A)
- MCF2L (MCF.2 cell line derived transforming sequence like)
- LY6D (lymphocyte antigen 6 family member D)
- OLFML2B (olfactomedin like 2B)
